Organism: Homo sapiens
Source: Harmonizome dataset Tahoe Therapeutics Tahoe 100M Perturbation Atlas
Set type: drug perturbation
Association: gene-drug perturbation associations by differential expression of gene following drug perturbation
Measurement: gene expression by RNA-seq

Increased expression (100):
HMGA2, SCD, EHBP1, HERC4, SEMA3C, NHSL1, ERC1, JMJD1C, MACF1, NLGN1, INTS6, RASAL2, KDM4C, PCBP2, USP34, DIP2B, AGAP1, HSP90AB1, IMMP2L, DENND5A, PITPNC1, ANK2, HSP90AA1, BABAM2, ERO1A,
SPATS2, CUX1, TBC1D5, SLC2A3, PCDH9, KDM2A, NEBL, UAP1, SRGAP1, RERE, ANKRD17, CTNNA1, EXOC4, R3HDM2, EIF4G3, LRBA, ASPH, EGR1, ANKRD12, ARID1B, PPP1R9A, SERPINB2, RFFL, L3MBTL4, LRMDA,
P4HB, MTCL1, RABGAP1L, VMP1, KSR2, SAMD4A, MCL1, PFN1, P4HA1, ASXL2, TRIO, MSRB3, SERTAD2, KCNQ5, HSPA9, EGFR, ASAP1, SUPT3H, DDX39B, PRKCE, LPP, HMGCS1, FADS2, TNRC18, ATF7,
HOMER1, DIAPH2, SESN2, ZNF407, PACS1, ZFAND3, BIRC6, FAM193A, FAM168A, RNF213, ZNF638, PCF11, CCN2, CAMK2D, MAP1LC3B, PICALM, C6orf62, YAP1, ZCCHC7, TIMP2, AKAP13, PRKCA, CRIM1, SIPA1L1, SSH2

Decreased expression (100):
VIM, GAPDH, AREG, BIRC3, PDE4D, TMEM41B, DCBLD2, HNRNPA2B1, HSP90B1, KIF5B, CELF2, EIF1, STARD4, ADGRG6, MKI67, BIRC2, ARL6IP1, CUBN, RPLP1, CALM2, MYL12A, SMC4, RPLP0, TOP2A, NAP1L1,
NPM1, NEK7, CXADR, EGLN1, RAD21, YBX1, KDM3A, TPT1, RACK1, LMO7, MYL12B, ITGB1, SLC38A2, RPL12, RPL26, HNRNPU, YBX3, OXR1, RPS8, HSPA5, NCAPD2, DLC1, ZNF217, CCND1, TPR,
SQSTM1, KLF6, AHNAK, DDX5, RPL19, ACTG1, TM4SF1, LDHA, ECT2, ERBB4, RPS27A, NCEH1, RPL4, RPL37, TXNRD1, RPS24, TAF1D, EDN1, ERRFI1, GASK1B, CSE1L, CEP95, CDK6, DHX36, RPL34,
RPS2, CENPF, TEAD1, CENPE, TAX1BP1, PPP2R5E, CHD1, RPL35A, EIF3A, MATR3, TMEM123, ICE1, RAB1A, PJA2, RB1CC1, RPL6, SCLT1, RPL23, NFE2L2, PPP2R2A, RSL1D1, RPS6, OGA, WDR43, RPL38

Gene list: Temsirolimus_A-427
Temsirolimus perturbation in A-427 cell line (Tahoe Therapeutics)
